# BRD-K90311252

Organism: Homo sapiens
Source: Harmonizome dataset LINCS L1000 CMAP Chemical Perturbation Consensus Signatures
Set type: small molecule perturbation
Association: gene-small molecule associations by differential expression of gene following small molecule perturbation
Measurement: gene expression by L1000 assay

Increased expression (239):
IL37, IL36G, ASCC3, WWP1, CNTNAP2, LILRA1, IL20RA, ANXA9, GNAT2, STK10, EIF4G2, TCHH, PTGER2, PHF24, PIP, CFB, PPEF1, PEX5L, KLK7, ZNF217, SLC34A2, CYSLTR1, KCNK15, TTPA, PLXNC1,
RPS27L, KLK6, DYNC1LI1, DSC1, LCE2B, PTH2R, KRTAP9-9, KCNB2, HECW1, KRT14, THSD4, AVL9, ABCA12, CAPZA1, CCDC198, TMEM53, IMPG1, DEFB4A, KCNV1, FKTN, FFAR2, LRTM1, LIG3, KCNJ2, PLK2,
PSTPIP2, SCN11A, RALGPS2, NECTIN1, PMCH, RUNX1T1, TRIM22, AGL, TEC, ZNF81, KLK8, SEMA3C, YIPF4, EXOSC1, HTR2C, KHDRBS2, UNC93A, DPYS, CXCR2, FUT1, SH3TC2, FETUB, KCNH6, FRMPD1, PIEZO2,
APOBEC3A, SV2C, PCNA, DUSP6, SLCO3A1, SLC39A8, LDB2, HMGCS2, PNPO, SEC24C, SLAMF7, SH2D3C, SNX29P2, FBXW2, AZGP1, HAL, CELF2, UBTF, FRAT1, FAM30A, CALB1, CDH8, LY6G6C, DKK2, SLC38A4,
TBCB, FTO, ATG3, PSMC5, GABRG2, RTN2, SLC17A1, GLRA3, RPH3A, IFNA6, CRHBP, ALDH7A1, ANKRD27, HTR1F, MARCKS, PDZRN4, HNRNPH3, HNRNPU, SECISBP2, KRT23, AADAC, TECPR2, SCGB2A2, AGTR1, INSL3,
DRAM1, SRR, KPLCE, CARD10, FLOT1, SCNN1A, TFR2, BICD2, ADAM3A, TRPM1, TBR1, MKKS, MYRIP, LRRC8D, FEZF2, RORB, WNT3, CCND1, TSBP1, TMOD2, SFPQ, SARS1, CD19, SYNPO2L, ITGA4,
KCNA1, LSM6, KNL1, IFNA1, G6PC1, PTPRG, ATP1B4, CALCR, SBSPON, UPB1, HOXD1, SMPX, HNRNPAB, P2RY6, ELAC2, UMPS, PGAP4, ABCE1, GALNT6, USP9Y, ZNF146, NR4A2, SLC24A2, CSTF2T, NOD2,
RLN2, RSF1, TIMM23, HSD17B8, PRDM5, TEAD4, PSG3, GAS2, ITGB8, CCDC22, TLR2, RCAN2, H3-4, SUPV3L1, CMA1, FHOD3, MYH8, ANGPTL3, ESF1, EWSR1, PRND, OPA3, TERF1, C5, GDF10,
CLIC5, TBL1Y, SLCO1B1, GAB2, WDR43, SULT1C2, FLRT3, FAM13C, PANK2, MORC1, DDRGK1, CHST1, GRM8, TNFSF4, IL15, TAS2R16, ADAMTS20, JPH3, WSB2, CRP, DPP4, EIF4E, KLKB1, DHCR24, TDO2,
GPR22, AEN, ALDH3B2, PRKAR1A, IL36RN, TSHZ2, TRPC3, PSG1, LGALS3BP, AARSD1, CXCR1, CD93, CHODL, PLA2G2F

Decreased expression (199):
NINL SLC26A10P SH2D1A BMP8A DEXI APOE NMB RAMP1 PMM1 GALNT12 ST13 MGST3 CSGALNACT1 HIF3A SOD1 RSPH14 CLDN7 GLUL MNX1 PIP5K1A IBSP SPA17 BBOF1 PDE8B TSNAXIP1
PLTP DTX3 TTLL3 UCHL1 SEMA6C SLC25A36 HOXD10 SULT1A2 OAT CRYL1 DCTN2 SULT1A1 MAGEB2 PCSK1N TGDS ZNF280A DPP6 POLE CTSB SPEG CYBRD1 ATP4A PAX9 LRRC23 UFD1
ATP4B LGALS3 RETREG1 EEF1AKMT3 MSX1 GCHFR TRIM17 H2AC25 IFT52 TIMP4 FAM120C ABCG2 MLXIP PTPRM INPP5J GOLGA7 FUCA1 CA8 APBA2 ATP1B3 ACTL8 DIP2C POLB ASIC4 PHYHIP
SNTA1 CD2 PACRG ZFYVE21 MIS18A OAZ2 GRHPR HLA-DMB RAB31 MGAT4A EFHC2 PLCG1 CFAP45 BMX POLR2L RHPN1-AS1 EGLN1 HGSNAT P2RX2 HDAC2 MS4A6A LUC7L LRRC1 CTDSP2 CDK5
RIBC2 DBF4 SPACA9 CS HIRA HOXD11 HPCAL1 GALNS STARD3 FOXG1 CRELD1 NCAM1 GUK1 SPP1 MAOA UAP1 CAPZB HAND2-AS1 CBFA2T2 TCIRG1 SNX6 ST14 CEP290 MEPE P4HA2
SERTAD3 STX12 LAMA1 RETSAT MGP MAPK10 WRAP73 DLX5 OGFOD2 PRR14 LOC155060 LZTFL1 HMGN1 ADCY6 STAG3 CACNA1H GSDMB CEBPD NFE2L2 SIAH2 ATP6V1F ACP5 EFEMP1 LYST DEF8
AGAP2 GMCL1 ZSWIM8 MERTK USP24 TREM2 SPAG11B CYP2A13 TMEM231 NCAPH DUSP8 SLC25A40 PLOD2 CLDN15 APOC1 IFT20 SLC6A8 PCBP3 ZFHX2 PDE6D MARCHF2 LHFPL2 MPC2 ALPG CD9
RGS10 AKAP13 LRRFIP2 RAD9A MAX APBB1 CALU CDKN1C PDK2 RND2 CGGBP1 TBX19 ALX3 SLC16A4 NRN1 EMILIN1 CROCCP2 TSPOAP1 RNASEL CTNNBIP1 C14orf132 H1-6 DNAJC4 TXN2
